Organism: Homo sapiens
Source: CM4AI KOLF21J CRISPRi Gene Perturbation Atlas, Harmonizome

Up-regulated genes (215):
SHISAL2B, TAOK2, USP26, EVPLL, MXD3, KLK5, LYSET, SLITRK6, GHDC, PITX3, C8orf48, AFG2B, OR52H1, TNFSF18, ARL5C, CUL1, TEX101, C11orf91, GOLGA6L7, SERPINB4, OXR1, ANO3, ADRB1, PTH, MOBP,
TRIT1, CD244, LY6G6D, CIMIP6, COX5B, BTD, FIGLA, SERPINE1, PPP2R5B, CENPB, IER5L, IL37, STOML3, SEZ6L, ANKRD22, SLC7A9, CCR9, PLAAT4, ERFL, FOLR1, ENSA, GCSAM, SLC37A2, DCAF4L1, SCAND3,
AVPR1B, TMEM100, DTD2, SIDT1, ADH4, ASB5, TARM1, PTEN, FAM216A, KIAA1755, KCNN4, RIPPLY2, SEMA4D, NCKIPSD, TNIP3, SLC25A41, PRSS21, TMED10, APLNR, PARP10, SOWAHB, LOC124906892, RPP25L, RBM6, LCN2,
TSPAN9, CCL25, MMP3, DIRAS3, ARID4A, JAM3, IZUMO3, CHADL, KCNH3, PDIA2, OR2A25, CMC2, KLRK1, STAC2, ALDH8A1, CIDEA, CPLANE2, MUC16, DUSP7, TSPAN19, LY6H, HNF1B, GLUD2, LMX1B, FST,
ANXA8, PECAM1, VWA3B, PNPLA1, UNC119, SPMAP2L, DNAAF1, CBX4, SDR42E1, CYP2C19, ZNF500, CLCNKB, TOB2, IHO1, GUCY2D, KRT17, KDM5A, SPI1, SMCP, CCL17, OTOF, GMFG, SERPINB8, SLC39A5, H4C6,
GCOM1, TDP1, SPDYE5, ST6GALNAC5, ASIC4, ARPP21, TMEM86B, APBB1IP, ETV2, ENTHD1, VAV1, SLC51B, FAM229A, POU3F1, SIM1, IL5RA, NLRC3, DOK7, HECTD2, MSLN, HSPB6, SPINK13, CES4A, SLX1A, SH2D1B,
RSPO1, LRRC38, LY6L, BNIP5, FAM43A, FANCE, PRRX1, SPATA31H1, IGFBP6, EZH1, CHRDL2, APBA1, TACC1, ZNF648, PNMA8C, MFAP2, PDE1B, IRF8, MMP20, B4GALNT2, KIF4B, IFIT1B, C1orf146, RHAG, KLK15,
NPFFR1, FNDC7, ADCK1, ECM1, E2F6, MS4A6E, ASCL3, ENAH, EPB42, PHYHIPL, AKR7A3, TNN, RIMBP2, NRGN, KHDC3L, CTXND1, PHF1, ACP4, RNLS, DHH, LPAR5, MAG, CDKN2B, OR2B6, CRYGN,
GTSF1, DUSP8, ESPNL, TOP2A, OR3A3, TBC1D28, EDDM3A, ZNF248, KLHDC1, ELFN2, SPMIP11, CHAT, MUC6, SGCA, GBX1

Silenced gene: WDR86
